# Cavity Result Ldb1 Reduction GSE79183 1

Organism: Homo sapiens
Source: Enrichr library RNAseq Automatic GEO Signatures Human
Set type: genes differentially expressed between conditions of a GEO RNA-seq study

Up-regulated or higher (250):
AP1G1 BAIAP2 TNRC6B CLCN2 GABARAP BCL9L VDR RP11-231C18.3 SFXN3 WBP1L C1orf198 NET1 NRN1 SOCS3 OLFM1 THBS1 SPARC ITM2B MYL6 TIMP2 BMF DDR1 CNPY2 SH3KBP1 FHL2
ACTG1 RASL11A MSL1 COL4A2 S100A4 ADAM23 DAAM2 MYLK EHD2 EZR LASP1 MRPS18C CISH GREM1 COL5A2 CYP26B1 SDC2 CEBPD IDH1 TNS1 ABCA1 HDAC5 PTENP1 SPTBN1 SDF2
IGFBP4 TMPRSS13 ZFP36 RBP1 SNED1 APLP2 TSPAN17 FBN1 NHERF1 ATOH8 NUAK1 MIDN MAP1LC3A CTDSP2 GRIK2 BRINP3 COLEC12 NOTCH3 CRISPLD1 NSG1 FAR1 CACNA1G RIN2 SULF2 KCNA4
COL12A1 MAP1A CEP295NL WNT10A ACTA2 ISLR PER1 PHACTR1 KDM5B LOXL1 MXRA8 FHOD1 CAVIN1 NR4A3 MATN2 COL4A1 JUP POTEKP IGF2 MAGED2 CYTH3 ZFYVE1 PCDHGC3 FOXC1 COL3A1
ZFTA ANXA6 CPNE2 LTBP3 MEDAG CPE PDE8B NOL4L EBF1 ADAMTS4 LZTS2 TP53INP2 HEXIM1 NCK2 OLFML2B NCAM1 SLC12A2 ZMYM3 KCTD10 MRGPRF DENND2B LBH COL1A2 LTBP2 TTC28
BGN PRSS23 PDGFRB RGL1 VCAN SLIT3 OGN FGFR1 SMOC1 SYNPO ZFP36L1 SEMA3F TAX1BP3 C1S TRIB2 CHST11 RNF150 CNN2 CAPN6 TOB2 RARA AHDC1 KCNAB1 GAS1 TGFB1I1
NREP DMPK ITGBL1 ARHGEF17 STAT3 FSTL1 PRELP COL6A2 LOX COL6A1 RDH10 NAB2 ACTG1P17 ARHGAP23 ASAP1 EPHB3 COL5A1 ITGB5 COL4A5 PIK3R1 NRP1 CPQ FN1 CSRP1 PMEPA1
COL1A1 NID2 FAM43A KALRN BMP1 SCDP1 DCLK1 IER5L NPR3 TMEFF2 MAF CHRD PTK7 CREB3L1 MYLIP NT5DC2 S100A10 CMTM3 SKI GALNT10 BAG3 VASN FZD2 NFIX SH3BGRL
LMNA SSBP3 ANKH NR4A1 ALDH1A1 DAG1 LAPTM4A MAPKAPK3 TCF7L2 THBS2 PDGFRA CLMP RALGDS H3-3A ACAA1 CDKL5 ALOX5AP PTEN PTGES TGFB3 PBX1 GNAO1 C3 C1R COL16A1
TNS2 PMP22 FGFR2 ZFP36L2 RP11-416L21.2 ERRFI1 VAMP2 SESN1 LTBP4 AMOT EFEMP1 PALLD CHD3 ADAMTS2 EFNA5 MYO7A KIFC3 AEBP1 MRC2 COL6A3 CSF2RB LIMA1 PKNOX2 MAGED1 CACNA1C

Down-regulated or lower (250):
AAAS AARS1 AC092569.2 ALCAM ALDH18A1 ANKRD1 ANLN ANP32B ANP32BP1 ANXA3 ARHGEF2 ASNS ATAD2 ATF4 AURKAP1 AURKB BCL2L1 BUB1 BZW2 C1QBP C1QBPP2 CACYBP CARS1 CCN2 CCNA2
CCNB1 CCND1 CCND2 CCT2 CCT4 CCT6A CCT6A2P CCT7 CD34 CDC27 CDC27P2 CDH11 CENPE CFAP69 CHAC1 CHKA CIP2A CKAP2 CKAP5 CKS2 CNBP CRIM1 CRLS1 CSE1L CTD-2583A14.11
CTPS1 CYB5R1 DBF4 DDIT3 DDX27 DIAPH3 DIS3 DKC1 DNAJC2 DTL DUSP4 DYNC1LI1 ECT2 EFNB2 EIF2B3 EIF2S2 EIF2S2P3 EIF2S2P4 EIF3C EIF4EBP1 EIF5 ENC1 EPHA2 EPRS1 ESD
ESF1 ETV4 ETV5 FBXL5 FIP1L1 FOXM1 FST GADD45A GARS1 GCLC GHITM GJA1 GK GLCE GOSR2 GOT1 GPT2 GTPBP2 GTPBP4 H2AZ1 HDGF HELLS HERPUD1 HK2 HMGA1
HMGA1P6 HMGA1P8 HMGA2 HMGB2 HSP90AA1 HSPA9 HSPA9P1 HSPD1 HSPD1P1 HSPD1P2 HTRA2 IFRD1 IPO5 IPO7 IPO7P2 ITGA6 IVNS1ABP JAG1 KANSL1 KCMF1 KIF11 KIF23 KLF5 KLHL6 KMT5A
KNTC1 KPNA3 KRTCAP2 KTN1 LARS1 LMO4 LONP1 MAP4K4 MAPK6 MCM2 MCM3 MCM4 MIPOL1 MSH6 MTHFD2P3 MTHFD2P5 MTHFD2P7 MYBL1 MYC NAA16 NAA25 NAMPT NARS1 NAT10 NAV3
NCAPG NCAPH NDC80 NMD3 NOCT NOL10 NOP56 NOP58 NR1D2 NRG1 NSD2 NSUN2 NUCLEOLIN NUP205 ODC1 ORC2 PA2G4 PA2G4P2 PABPC1 PABPC3 PALS2 PCK2 PGK1 PGK1P2 PHF10
PHGDH PLEKHA1 PLEKHM1 PLK2 PLK3 PLK4 PPID PPP2R2A PRC1 PRKG2 PSAT1 PSAT1P1 PSAT1P2 PSRC1 PTX3 PUS7 PYCR1 RACGAP1 RAD51 RAI14 RBPJ RGS16 RP11-417L14.1 RP11-430C1.2 RP11-446E9.1
RP11-516A11.1 RP11-543E8.2 RP11-549B18.3 RRAS2 SARS1 SERBP1 SHMT2 SIAH2 SINHCAF SLC16A1 SLC6A9 SLC7A1 SLC7A5 SLIT2 SLMAP SMC2 SMC4 SOS1 SRGAP3 SRPK1 SSRP1 STEAP1B STRAP STRBP TARS1
TBC1D31 TBPL1 TCP1 TEX30 TIMM23 TMSB4X TNPO2 TOMM70 TOP2A TPX2 UBE2E1 UCHL3 USP14 USP39 VCAM1 WAPL WDR12 WDR43 XPO7 XPOT YARS1 YBX3 ZBTB18 ZC3H14 ZFPM2

Study: GSE79183
